Gene list: wortmannin-1243
Species: Homo sapiens
Database: Enrichr library Old CMAP
Set type: genes differentially expressed after treatment with a drug or compound
Resource: http://www.broadinstitute.org/cmap/

Up-regulated or higher (100):
IL33, INPP5K, CPM, MAPK8IP3, CDKN1C, ZNF862, KLHL24, BCL11A, HAPLN1, ROM1, COL18A1, SMARCD3, PDE12, NXPH4, GRB7, HTR2A, DSC2, TSC22D3, GPER1, FAM204A, SLC24A1, ENTPD1, CYTH1, PNMA2, LDHC,
LOXL2, ZNF76, IGFBP1, BACH2, OASL, MT1F, STON1, GNAZ, ELF3, CCDC9, SQSTM1, TNFSF15, SGSH, TRPC1, VNN1, H3C6, RGS14, HBP1, TNS4, MUC5B, GREB1L, PACS1, RND1, ING4, THBD,
ATP9A, PPP1R3C, RCN3, SAT1, BAX, NOD1, USF2, ITGA2, YPEL1, ZBED2, PRB3, C1S, PNRC1, RALGAPA1, PBXIP1, GAREM1, CCNG2, N4BP2L1, MNX1, HPS1, TUT1, TRA2A, MAPK11, SPATA6, TMEFF1,
GPR161, ATP11A, SGSM2, TBC1D17, CORT, BBC3, RPS3A, MT1H, PHF3, AKAP12, CLEC2B, CTDSP2, SLC4A3, SERHL2, GABARAPL1, RERE, TNFSF10, ESRRA, OPCML, CA5BP1, VAMP1, NF1, RARA, TNFRSF11B, NNMT

Down-regulated or lower (100):
ACTR8, AEN, BCAS3, BTBD2, BYSL, CA11, CCDC86, CCDC88C, CCL20, CEP85, CLDN8, CYP27B1, DDIT4, DDX21, DDX31, DFFB, DHDDS, DNAJA3, DOLK, EFNA3, FERRY3, FZD3, GBX2, GEMIN4, GNL1,
GRWD1, HDAC4, HOOK1, HOXA1, HSPA1A, HSPA5, HSPH1, HYMAI, IL7R, KBTBD11, LGALSL, LIG4, LOC100288413, MACROH2A2, MAGEA6, MANEA, METTL2B, MOCS3, MOGS, MPP3, NALF1, NAT10, NDP, NID2, NIPSNAP2,
NOC3L, NOL6, NXN, ORC1, OSR2, OVGP1, OXTR, P2RY6, PACSIN3, PAK1IP1, PAK3, PALMD, PDSS1, PHC1, PLD2, POLM, POLR1G, PPRC1, PTX3, PUS7L, QTRT2, RABEPK, RASSF1, RCL1, RPAP2,
RRP1, SARS2, SEC14L2, SLC25A32, SLC5A6, SLC9A1, SOWAHC, SPRY1, SREBF1, SRPRB, STIMATE, SUPT5H, TENT5A, TOR3A, TPCN1, TRAF6, TRPM2, URB2, WDR3, ZNF134, ZNF143, ZNF286A, ZNF408, ZNF711, ZNF787
